Rat hippocampus 7 months vs 21 months GDS4019 aging:97
Rattus norvegicus, Enrichr library Aging Perturbations from GEO

Study: GDS4019
Set type: genes differentially expressed between older and younger samples
Resource: http://www.ncbi.nlm.nih.gov/geo/

Up-regulated or higher (323):
Abca8a, Abhd3, Acsl3, Acyp2, Adpgk, Agt, Amotl2, Anp32b, Anxa11, Aplp1, Apod, Appl2, Arhgap39, Nat8f3, Atp1b2, Atp1b3, B2m, Bag5, Bcas1, Bhlhe41, Bin1, Bnip3l, Bsg, Btf3, Btg1,
C1qa, C1qb, C3, C4a, Calm2, Capn2, Capns1, Ccdc47, Ccn2, Cd302, Cd53, Cd59b, Cd63, Cd74, Cdc40, Cend1, Cfh, Chchd10, Chi3l1, Cldn10, Cldn11, Clk1, Cnp, Coro1a, Cox4i1,
Cpeb1, Cplx2, Cryab, Csf1r, Csrp1, Cst3, Ctsb, Ctsd, Ctss, Cttnbp2, Dbndd2, Ddx24, Dhx9, Dnajb9, Dock4, Dpy19l1, Dpysl2, Dusp3, Eef1a1, Eif2a, Eif3m, Elmod1, Epdr1, Ermn, Evi2a,
Fam107a, Fam13c, Fau, Fcer1g, Fcgr2b, Fcrl2, Fth1, Ftl1, Fuca1, Gab1, Gabrg2, Gatm, Gfap, Glo1, Gltp, Glul, Gna12, Gpd1, Gpnmb, Gpr34, Gpr37, Gprc5b, Grina, Grm3, Gsn,
Gsta1, Gstm1, Gstm7, Gsto1, Gstp1, HBA1, Hbb-b1, Hexb, Hgs, Hipk2, Hmgb1-ps33, Hmgn2, Hsd17b11, Htra1, Ifi27, Insig1, Itfg1, Itih3, Klf9, Klhl2, Lamp1, Lamp2, Laptm4b, Letm1, Aatk,
Hbbl1, Smim10l1, Eef1a1l2, LOC100360491, LOC100362543, Luzp2, Zfas1, LOC100912093, Sox2, LOC100912446, Fcgr2al1, C17h6orf62-ps1, Rnf130, Rhou, Zfp106, Lpar1, Lrrc58, Mag, Maob, Map7, Mbp, Mea1, Mgst1, Micu3, Mid1ip1,
Mlc1, Mobp, Mocs2, Mog, Mrpl28, Mtarc2, Myrf, Naca, Nap1l5, Ncdn, Ncoa4, Ndrg1, Ndrg2, Ndrg4, Nebl, Nefh, Nek7, Nme2, Nop53, Npc2, Nptx1, Nucleolin, Oaf, Olig1, Ostm1,
Paqr8, Pbld1, Pcbp2, Pdyn, Pea15, Pgbd5, Phactr1, Phlpp1, Phyhip, Pink1, Pip4k2a, Pkig, Plaat3, Plcl1, Plekhb1, Plekhg3, Plekhh1, Plp1, Pls1, Pon2, Ppp1ca, Ppp1r14a, Ppp3ca, Ppt1, Prdx6,
Prkcz, Prrc2a, Prtfdc1, Prune2, Psat1, Psmb4, Ptges3, Ptma, Ptp4a1, Ptp4a3, Ptpn11, Qdpr, Qki, Rab21, Rad21, Rapgef4, Rbm3, Rbm39, Rcan2, Resp18, Prxl2a, Fmnl2, Rgs10, Rhob, Rlbp1,
Rnaset2, Rnd2, Rnf13, Rnf44, Rpl10, Rpl12, Rpl13a, Rpl14, Rpl15, Rpl21, Rpl23, Rpl23a, Rpl27, Rpl30, Rpl31, Rpl36a, Rpl36al1, Rpl37, Rpl38, Rpl4, Rpl7a, Rps12, Rps15, Rps18, Rps19,
Rps20, Rps26, Rps27, Rps27a, Rps28, Rps3a, Rps4x, Rps5, Rps7, Rpsa, Rsrp1, RT1-Da, S100a13, S100b, S1pr5, Sall1, Scd, Scn1b, Scp2, Scpep1, Sec11c, Selenop, Septin4, Septin7, Serbp1,
Serinc1, Serpine2, Sgk1, Sh3bgrl3, Slc12a2, Slc38a10, Slc38a2, Slc3a2, Slc44a1, Snhg11, Snn, Snrpel1, Snx1, Spock3, Srrm2, Stmn1, Suclg2, Sult5a1, Tagln3, Tf, Thy1, Tma7, Tmcc2, Tmem176a, Tmem176b,
Tmem59, Tmem9b, Tmt1a, Tob1, Tp53bp2, Tpp1, Tppp, Tprg1l, Tspan2, Tspan3, Tspan7, Tspyl1, Tubb4a, Tusc3, Ubl3, Usp54, Wasf1, Wsb1, Wscd1, Ywhae, Ywhag, Zdhhc20, Zfp330

Down-regulated or lower (277):
Abi2, Agrn, Alcam, Ankrd46, Ap2b1, Ap2m1, App, Arf1, Arhgap33, Arhgdig, Arl2bp, Armcx2, Arpc5, Asns, Atp1a2, Atp1a3, Atp1b1, Atp5f1b, Atp5f1d, Atp5mc3, Atp5me, Atp5mf, Atp5mk, Atp6ap1, Atp6ap2,
Atp6v0c, Atp6v0e2, Atp6v1a, Atp6v1b2, Atp6v1c1, Atp6v1d, Atrnl1, Atxn7l3b, B3GNT1, Bhlhe22, Cacna2d3, Calb1, Capn7, Ccn3, Cct4, Cct6a, Cd200, Cdipt, Cfl1, Chd3, Cldn5, Clstn1, Cnbp, Cnrip1, Coch,
Col1a2, Col3a1, Col4a5, Cops6, Cox6c, Cox7a2, Cox7b, Coxfa4, Cpne6, Crim1, Crym, Cul1, Cycs, Cyp26b1, Cyp51, Dab2, Dcaf7, Dcn, Ddit4, Dnaja1, Dtd1, Dynll1, Efnb3, Egr1, Eif3e,
Eif3i, Eif4g2-ps1, Elob, Enpp2, Epha4, Erh, Fabp7, Fam171b, Fam3c, Fbxo11, Fgf13, Flot1, Focad, Foxg1, Fstl5, Gabra5, Gabrb1, Gabrb3, Gap43, Gapdh, Gas7, Gda, Ghitm, Gjb2, Glrx,
Gnas, Got2, Gprasp1, Gprasp2, Gria1, H2az1, Higd1a, Hivep2, Hmgn1, Hmgn3, Hnrnpa0, Hnrnpab, Hnrnpc, Hnrnph1, Hprt1, Hspa12a, Hspa8, Idh3a, Idh3b, Igfbp2, Irgq, Itm2b, Kcnab1, Khdrbs3, Laptm4a,
Ldha, Lingo1, Lix1, LOC679885, Lpl, Lxn, Ly6h, Maged1, Map1b, Mdh1, Mef2c, Mgp, Mgst3, Mlip, Mllt11, Mmd, Morf4l2, Mrpl41, Mrps33, mt-Co2, mt-Cytb, mt-Nd1, mt-Nd2, Myl6, Nckap1,
Ndn, Ndufa1, Ndufb3, Ndufb9, Ndufs8, Negr1, Net1, Neurod6, Nhp2, Nme1, Nnat, Nol4, Nptn, Nr3c2, Nrgn, Nrn1, Nrsn1, Nsa2, Nsf, Nts, Oat, Ogn, Opcml, Orc4, Oxct1,
Oxr1, Pfkp, Pfn2, Plcxd2, Plk2, Plppr4, Pou3f1, Ppia, Ppp2cb, Ppp2r2b, Prkcb, Ptbp2, Ptn, Rab2a, Ran, Rap1gap2, Rapgef2, Rapgef5, Rarres2, Rasgrp1, Bmerb1, Rab5if, Timm29, Cracd, Zfta,
Nbea, Rgs4, Rnf14, Rnf180, Rpn1, Rprml, Rps11, Rps14, Rps17, Rps2, Rraga, Rtn1, Scamp1, Scg2, Scg5, Sdcbp, Sema3c, Serpini1, Sertm1, Sez6, Skp1, Slc12a5, Slc13a4, Slc24a2, Slc24a3,
Slc25a22, Slc25a3, Slc25a4, Slc6a15, Slc6a20a, Slc7a11, SLCO1A2, Slco1c1, Snap25, Snap91, Snca, Snx3, Sostdc1, Sptan1, Srsf5, Ssbp2, Stmn2, Sumo1, Susd4, Syn1, Syngr3, Syt1, Thoc5, Timm8b, Tmem183a,
Tmsb10, Tomm70, Tril, Trim28, Ttc9b, Ttr, Tuba1c, Tuba4a, Tubb2b, Tubb4b, Uba1, Uba52, Ubb, Uqcr11, Uqcrc2, Uqcrfs1, Usp14, Vapa, Vim, Wdr77, Ywhab, Ywhah, Ywhaz, Zcchc12, Zcchc18,
Zbtb18, Zwint
